Set: SLFN14
Species: Homo sapiens
Database: Harmonizome dataset CM4AI KOLF21J CRISPRi Gene Perturbation Atlas
Description: schlafen family member 14 (NCBI Entrez Gene Database, 342618)
Set type: gene perturbation
Association: gene-gene perturbation associations by differential expression of gene A following perturbation of gene B
Measurement: gene expression by RNA-seq

Increased expression (233):
RAET1E, NXPH4, BTC, PON1, SLC35G5, PKP1, GLYAT, CNTNAP4, RASA4B, MYBPC3, HCRTR1, LRRTM2, SDR9C7, SLC22A16, MEP1A, TMPRSS11A, NAPSA, DNAJC5B, ASB15, SLC5A8, SCG2, GPR55, SIRPB2, SKOR2, GJB5,
TMEM121, LRRC63, RFX6, DIO1, PRR29, SERTM1, BLOC1S3, ALDH1A1, ICAM5, TMEM82, MAGEA2, RGPD4, PAX6, KDM6B, GPR20, GPR22, TRIM72, SLC39A4, GFI1, BIRC3, GNAT3, KIF19, SPDYE6, LOC107986837, PLAAT2,
TENT5C, GUCY1A1, HTD2, CCDC9B, H3-5, SEPTIN14, UNC93A, MCHR1, AJM1, CFAP157, ATP5MGL, CIROZ, LITAFD, SMIM45, CTXND1, CFAP276, TEX13D, TMEM225B, TEX13C, TERB1, RHCE, LOC124906892, STX11, FCGR2A, CYP2F1,
FAM43B, TNFRSF18, NXPE1, CFAP99, PTPRQ, PCDHA6, SLC35D3, ZIC4, TLR7, TFEC, SPRR2B, ASB9, ZNF441, ABCA9, ARL14EPL, FAM131C, SAMD15, SPDYE16, SLC12A3, IL36G, LPA, VWA3B, ITGB7, SCNN1D, RSAD2,
AGAP2, PLA2G12B, MYF6, IRGM, LRRC46, CTSF, IBSP, TFAP2A, CTAGE9, PCDHGB4, MBOAT4, CMTM2, PLCD4, CHRNA6, NIM1K, OXGR1, DHH, P2RX3, COL6A5, SLC7A9, C2orf66, F11, CXCR5, CXCR4, ZFP92,
TEX12, THTPA, KLK7, ORM2, KCNA6, PRPH, OR56A4, FOSB, CALML6, MC5R, C10orf90, SLC51B, GRAP2, KCNH1, NXNL1, FOXP3, LRRC38, NNMT, SLX1A, PPP1R27, PLA2G5, PHOX2A, ZNF835, GOLGA8K, SOX30,
KLHDC1, TRPM5, AMER2, ADIRF, PIK3C2G, GNA15, VTCN1, CHRM4, MMP3, PATE2, C1orf105, FAIM2, SUSD4, DPRX, PTGR3, SLC9B1, DEGS1, GGACT, UBE2L3, DHX30, BIN1, KPNA7, PTP4A2, SPSB2, SHISA3,
ZNF853, FGF8, SLC43A3, LYRM9, PDP2, SNAPC5, SSU72, TMEM101, PPP1R21, TTLL4, NOXO1, WASHC1, NDUFB10, HYAL1, KLK5, RASA4, KLHL34, IMPDH2, FLNC, FAM24B, TRIQK, PARP10, IRX4, CHCT1, ARHGEF25,
ZNF446, NSG2, GAGE10, TBXA2R, DGKE, ATL2, RALBP1, NSUN4, TMCO1, TUBB, RPL18, CD163L1, BAALC, CHIC2, PRRC2B, RNF135, POLR2K, OGDH, ATMIN, MIER1, HMCN1, WNT9A, COL14A1, FKBP10, KLF10,
SLC4A1AP, MGAT5B, PFDN1, GDAP2, ANKRD42, DVL1, UCKL1, NRCAM

Decreased expression (111):
PFKFB1, HEATR9, EGFL6, SCT, KLF9, PON3, RUNDC3A, GABRA2, ZNF365, ABCG4, RPL3L, LCN10, GMNC, ANXA1, GLB1L, DCST1, HSD17B2, ABCC9, DAPL1, HFE, IGSF6, AQP4, GIP, C2CD4B, IGF1R,
MISP3, CHST1, TNFSF13B, FUT4, PTPRO, PNMA2, SMARCAL1, C11orf24, POLRMT, RPP38, ZNF641, TRAM2, NPHS1, GALNT17, BBS12, CCDC149, SLC25A24, SYNM, MEI1, MRAP, B3GNT4, PMVK, UCHL3, FAM131B, SFXN5,
GRB10, KCTD12, CHURC1, CACNB4, COX14, NDN, TNC, SLC5A4, H2AC21, GAL3ST4, PSMA2, ENTREP2, ZMYND8, CCDC22, GHDC, NEMF, ABCB8, SRBD1, DNAAF3, PSMD3, ESR2, C17orf75, CENPN, MZT2B, FKBP8,
TAC1, ALDH7A1, SHANK1, PPCDC, NUP133, PTPRN, NT5DC2, HAVCR2, TCL1B, MAN2A1, PCM1, PAWR, ELP4, SLC66A3, MEN1, INTS14, SPATA17, KMT2D, PURB, BLCAP, SP110, UBA1, ARRB1, DTX3, NSFL1C,
PRNP, CCSAP, MTRFR, IDE, EEPD1, CNBD2, TAF15, CD99L2, SPRING1, THBS1, TRIO
